Organism: Homo sapiens
Source: Enrichr library LINCS L1000 Chem Pert
Set type: genes differentially expressed after treatment with a drug or compound
Resource: https://clue.io/

Up-regulated or higher (21):
BMP7, CD4, CD8B, DSC3, ESYT1, ETAA1, HAVCR1, ITGBL1, KAT7, KCNF1, KCNJ5, KHDRBS3, KLHL35, KRT84, MEST, NFIB, PPP1R15A, PRY, RASA1, SNHG20, STUM

Down-regulated or lower (22):
CLCN7, PRKACA, NFE2L2, DSG2, CSTF1, COX5B, RAB27A, CDC14A, GGCX, PTGER4, APOC4, ADSS2, PRB1, B9D2, GP2, DNAJC6, ATP2C1, ST7, CXXC1, CAPN1, HNRNPH2, CDK2

Gene set: CPC002 VCAP 6H-tracazolate hydrochloride-10.0
